Organism: Homo sapiens
Source: Harmonizome dataset LINCS L1000 CMAP Signatures of Differentially Expressed Genes for Small Molecules
Set type: small molecule perturbation
Association: gene-small molecule associations by differential expression of gene following small molecule perturbation
Measurement: gene expression by L1000 assay

Increased expression (20):
- CYP51A1 (cytochrome P450 family 51 subfamily A member 1)
- HMGCS1 (3-hydroxy-3-methylglutaryl-CoA synthase 1)
- INSIG1 (insulin induced gene 1)
- PCP4 (Purkinje cell protein 4)
- DDX3Y (DEAD-box helicase 3 Y-linked)
- S100A10 (S100 calcium binding protein A10)
- FABP4 (fatty acid binding protein 4)
- SGK1 (serum/glucocorticoid regulated kinase 1)
- SQLE (squalene epoxidase)
- EIF1AY (eukaryotic translation initiation factor 1A Y-linked)
- LDLR (low density lipoprotein receptor)
- DHCR7 (7-dehydrocholesterol reductase)
- RPS4Y1 (ribosomal protein S4 Y-linked 1)
- IGFBP4 (insulin like growth factor binding protein 4)
- 1060P11.3
- NSDHL (NAD(P) dependent 3-beta-hydroxysteroid dehydrogenase NSDHL)
- CYP1B1 (cytochrome P450 family 1 subfamily B member 1)
- MSMO1 (methylsterol monooxygenase 1)
- IDI1 (isopentenyl-diphosphate delta isomerase 1)
- SC5D (sterol-C5-desaturase)

Decreased expression (10):
VEGFA, S100A8, DSP, S100A9, COL6A1, HLA-DQB1, HSPA8, HEPH, HSP90AB1, JCHAIN

Gene list: BRD-K46441700_-666_HT29_6.0_h_10.0_um
